Organism: Homo sapiens
Source: Enrichr library LINCS L1000 Chem Pert
Set type: genes differentially expressed after treatment with a drug or compound
Resource: https://clue.io/

Up-regulated or higher (165):
ABCA5, ABCA6, ACTG1, ADCYAP1, ADH5, AKT1, ALDH1L1, ALOX5AP, AMACR, APOE, ARHGAP12, ARHGAP33, ARHGEF3, ARID5B, ASCC1, ASRGL1, ATP11B, ATP2B1, ATP6V0E1, B4GALT4, B9D2, BATF, BHLHE40, BIRC3, BTF3P11,
C5, CACNG4, CACNG5, CAPG, CAPRIN1, CAV2, CBLL1, CCL25, CCR9, CDC14A, CDHR1, CDKN2D, CELF3, CEP68, CEP76, CETN1, CFH, CLU, COX16, CPD, CRCP, CRIM1, CTRB2, CYLD, CYP2R1,
CYP2W1, DDX18, DDX28, DDX31, DICER1, DLEC1, DNAJC6, DPF2, DPM2, DSG2, DTL, DTNA, EDAR, EDEM3, EI24, ELAC2, ENDOU, ENSA, EPN2, ERLIN1, ESR1, EZH1, FBXL12, FERRY3, FOXC2,
FOXE1, FOXF1, FOXM1, GAPDH, GCFC2, GFI1, GPHN, GRID2, GRM5, HAVCR1, HAX1, HBB, HDC, HLF, HNF4G, HNRNPA3, HSD17B11, HUS1, IDH2, IDUA, IFT81, IL12A, IL16, IMPDH1, INF2,
ING1, INVS, ITGA2B, ITGB1, ITGB4, ITGB5, JPT2, JUN, KCNMA1, KDM4A, LILRB3, LMO4, MAB21L2, MAIP1, MAU2, MIA2, MVB12B, NABP1, NOX1, NPM1, NPM3, NPTN, OAT, PAX4, PDGFRL,
PIGV, PKLR, PKP3, PLCE1, PNP, POLE2, PPCDC, PPFIBP2, PRDM5, PRKAG2, PRKCI, PTGDR, PTK2B, RASGRP2, REEP5, REG1CP, RERE, RGS9, RNF34, SIGLEC8, SMC1A, SNCA, SPICE1, SYNRG, TAF6,
TBC1D1, TCP10L3, TFCP2, TLCD3A, TM9SF1, TRIM13, UBQLN2, UCP3, ULK2, UNC93B1, URI1, VEGFA, ZNF324, ZNF821, ZNF83

Down-regulated or lower (125):
IKBKE, ADAM3A, EVA1B, SATB1, TFDP1, FOLH1, DCAKD, EGFR, COL5A1, ASGR2, ADGRB1, CD47, GUCY1A2, H2AC6, ARHGAP35, FERMT2, ASMT, PAFAH1B3, HROB, SACK1E, CCNA1, DNPH1, DNAJC1, BCAT1, GABBR1,
BABAM2, CAPRIN1, ATXN7L1, OXCT1, DFFA, COPB2, CCT5, ASB8, AMD1, GFI1B, CASP10, CDC25A, DBN1, AMH, CADM4, TRAPPC6A, ATP8B4, DYNLL1, ZNF451, CDH4, FLJ11292, CHD3, EED, ELK4, SRC,
KIF14, CACNG1, ALDOC, JMJD6, RAB31, BAHD1, CTNNA1, ARAP2, CACTIN, COL4A6, HIF1A, ARL1, CD164, LSR, RETREG1, AZI2, CYP3A43, BFSP2, MYL9, DPY19L2P2, DAXX, CDC16, DSP, DDX19A, BCL7A,
CAPNS1, C2orf72, ATP6V1D, LINC01565, KIFBP, LAGE3, ANXA3, FBXW4P1, IL1R1, GPR161, BRD4, ADAM5, ANKRD2, CASP3, ALDH6A1, PTK2, CNOT4, HLA-DMA, ZC2HC1C, PHGDH, CPNE3, DEGS1, CLSTN1, GUCA2B, WIPF2,
ARFGEF1, ADCY1, STAT5B, ASB1, ADGRE3, FUT2, ALAD, ZDHHC6, CMPK1, FH, TIMM17B, CXCL2, FBXO11, GPX7, CLIC4, TGFBR2, HADHB, PTPRC, PLXND1, APP, MACF1, GRK3, CALR, CES3, EID1

Gene list: CPC019 MCF7 24H-BRD-K08448573-10.0
